Gene list: Lovastatin-450 mg/kg in Corn Oil-Rat-Kidney-3d
Species: Rattus norvegicus
Database: Enrichr library DrugMatrix
Set type: genes differentially expressed in rat or human cells and tissues after a compound
Resource: https://ntp.niehs.nih.gov/drugmatrix/

Up-regulated or higher (297):
Acaa1b, Acaa2, Acadl, Acat1, Acsm2, Acyp1, Adtrp, Auh, Akr1b1, Amfr, Ankrd13c, Anxa1, Apoa1, Aspa, Atp5f1a, Atp5f1c, Atp5mc1, Atp6v0b, Atp6v1f, B3galnt1, Bbs2, Bckdhb, Bola1, Bri3, Brk1,
Brox, Btf3, C5h1orf174, Ca3, Cbr4, Ccl2, Cct2, Cdc50a, Cdo1, Chchd3, Chmp5, Ciao2a, Ciao2b, Cib1, Cidea, Cinp, Cisd1, Clta, Cltrn, Clybl, Cmbl, Cnn3, Commd6, Cope, Cops4,
Cox7a2l, Cox8b, Cpa3, Cr1l, Crb3, Cstb, Ctsf, Ctsh, Cyp2e1, Cyp51, Dcn, Dcxr, Ddit4l, Decr1, Defb1, Dhfr, Dnaja2, Dnajc24, Dnpep, Eci3, Ehhadh, Elovl1, Emb, Emcn, Ephx2,
Erlin1, Exosc5, Fabp4, Farsb, Fbxo22, Fbxo9, Fcgrt, Fibp, Fmc1, Fos, Ftcd, Fxyd2, G0s2, G3bp2, Gamt, Gbe1, Gchfr, Ggh, Glrx3, Glul, Glyatl2, Gnmt, Gpha2, Gpx3, Gpx8,
Grpel1, Gsta2, Gstp1, Gtf2h5, Habp4, Hacl1, Hadhb, Hddc2, Hdip1, Hibadh, Hmgb1, Hpgd, Hprt1, Hsd17b10, Hspa8, Hspe1, Hypk, Ibsp, Ier2, Immt, Inmt, Kank1, Kcna2, Kdelr1, Kgd4,
Krcc1, Krt7, L3hypdh, Lage3, Lamb1, Lamtor2, Ldha, Ldhal1, Lgals1, Lias, LOC690109, Lyz2, Macrod1, Marchf6, Mat2b, Mccc1, Mcee, Mcrip2, Med21, Mgmt, Mgst1, Mif, Mrpl15, Mrpl16, Mrpl21,
Mrpl28, Mrpl32, Mrpl43, Mrpl45, Mrpl53, Mrpl9, Mrps23, Mrps25, Mrps28, Mrps30, Mrps33, Mrps35, Mrps7, Mtx2, Naxd, Ndufa3, Ndufb7, Ndufb8, Ndufs2, Ndufs6, Ndufs7, Ndufv2, Nit2, Nme2, Nop10,
Ntmt1, Nudt14, Nupr1, Pacc1, Pbld1, Pccb, Pck1, Pdcd2, Pdcd6ip, Pex5, Pfdn5, Pgap6, Pgcka1, Pklr, Plaat3, Plpbp, Pnrc2, Polr2g, Pop5, Ppie, Prodh2, Prp2, Psma2, Psma4, Psma5,
Psmb10, Psmb3, Psmb4, Psmb7, Psmc2, Psmd12, Psmd6, Psme1, Pxmp2, Rab29, Rab5if, Ran, Rbis, Rbm18, Rbp1, Retreg1, RGD1565157, Rgs2, Rhoc, Rmdn1, Rnaset2, Rnls, Rpl13a, Rpl23, Rpl32,
Rpl35a, Rps10, Rps11, Rps15, Rps17, Rps20, Rps3a, Rps5, Rps6, Rps7-ps20, Rps8, Rrp7a, S100a4, Sar1b, Selenof, Selenoh, Skic8, Snrnp27, Snrpel1, Sorbs1, Sostdc1, Sparcl1, Spcs3, St3gal6, Stn1,
Stt3b, Sub1, Tagln2, Tbca, Tfam, Tgoln2, Thap3, Thnsl2, Timm10, Timm21, Timm8a1, Tln2, Tmem11, Tmem147, Tmem14c, Tmem208, Tmem223, Tmem256, Tpd52l2, Tpm2, Trappc6a, Txn1, Txndc12, Txndc15, Txnl4b,
Tyrobp, Uba2, Ubl3, Ubxn6, Ucp1, Umod, Uqcc2, Urm1, Urod, Use1, Vamp4, Vegfa, Vnn1, Vps51, Washc3, Wdr11, Wtap, Yipf1, Yipf5, Yrdc, Zfand6, Zfp746

Down-regulated or lower (303):
Timm17a P4hb Furin Cept1 Slc6a18 Tpm4 Rbpms2 Cotl1 Cltc Idh3g Psat1 Crym Bzw1 Igsf11 Vamp5 Ctsd Pawr Vps25 Mrpl18 Pah Npm1 Atp5pb Thada Sptbn1 Hao2
Rack1 Pyroxd2 Atp5mc3 C13h1orf115 Ppp2r1b Map3k12 Ccdc47 Grn Sumo3 Hadh Fgf9 Agxt2 Calm3 Uso1 Adss2 Rbm22 Rbm8a C17h6orf62-ps1 Mfn1 Oxa1l Akr7a3 Arid2 Hpn Alb Anpep
Stat3 Araf Tuba1b Retsat Dpp4 Bex3 Snw1 Cmpk1 Nnt Bsg UGT1A6 Pts Eif4g2 Gadd45a LOC302085 Acy1 Rin2 Nlgn2 Apoo Osgin1 Cryz Fbln5 Adora3 Apoe Odc1
Mrps16 Ppp1cc C18h18orf32 Vdac2 Gldc Dio1 Ubqln1 Pecr Tpt1 Pttg1ip Srsf5 Bckdk Ptprj Ncaph2 Abca2 Slc22a2 Copz1 Plekhb2 Fhl2 Slc27a2 Lamp2 Mpc1 Gstt3 Kmt2b Dmgdh
Ptgds Taldo1 Acox1 Slc6a8 Plcg1 Slc25a10 Pgrmc1 Fbxw11 Sparc Canx Mrfap1 Psmd2 Pgk1 Tubb4b Tceal9 Abhd14b Puf60 Plpp2 Tst Tsc22d1 Slc37a4 Hrg Atp5f1d Adprs Rnpep
Epcam Tln1 Maf1 Psmd11 Inhbe Uckl1 Acss2 Iah1 Cbx6 Src Slc38a2 Chd4 Ndrg1 Hmgn1 Smpd1 Rps19 Mtmr4 Ugdh Etnk1 Eif5 Sdcbp Fads1 Smad4 Rnf5 Cbs
Tpp1 Selenop Gclc Smad5 Tacr1 Tcp1 Fmo3 Rb1 Acta2 Pgam1 Rpl10a Atp5po Slc25a3 Ltbp4 Mag RT1-Da Hk1 Coa5 Myh9 Nr2f6 Hnmt Slc7a7 Slc3a1 Galnt11 Pnp
Hmga2 Ywhah Degs1 Crtap Psph Fbxw5 Cpq Cfl1 Lrpap1 Ncbp1 Mrpl17 Lamp1 Hand1 Rnf10 Snx3 Tmlhe Ctbp1 Cycs Gdi2 Vps29 Csad Lmcd1 Adi1 Ltap1 Gatm
Eps8l2 Hsbp1 Sypl1 Anapc5 Nptxr Ap2m1 Pllp Nap1l4 Nrbp2 Comt Slc19a1 Ppp2ca Sgta S100a16 Abhd14a Chmp6 Pkig Ddc Cth Haao Stip1 Gc Glod5 Pdzk1ip1 Tollip
Rab11b Cxcl12 Tubb5 Fth1 Gfm1 Nedd4 Spp2 Ninj1 Marf1 Btbd2 LOC103690178 Dusp7 Cd63 Slc22a18 Atp6ap2 Phb2 Tmbim6 Atp1b1 Glmp Prdx2 Sert1 Akr1a1 Nit1 Txnip Dek
Cox18 Slc48a1 Col18a1 Glb1 Herpud1 Hspa5 Arf4 Csde1 Nrep Pdia3 Nherf1 Tns1 Enpep Atp6v1c1 Kiaa1191 Plac8 Phldb1 Palm2akap2 Apcs Ehd1 Dstn Cdc42 Ube2e2 Hsd11b2 Scamp2
Ranbp1 Prss8 Rpl12 Itm2c Sf3b2 Slc22a12 Lrp2 Banf1 Ankib1 Psmd3 Mbd3 Ivns1abp Tmem51 Nlrp6 Fmo1 Ak3 Ces1c Fbp1 Atp6v1a Mxd4 Cyb5a Ctdsp1 Pdk2 Gsta3 Igfbp5
Prph Prdx1 Popdc2
